Silenced gene: RNF215
Species: Homo sapiens
Database: CM4AI KOLF21J CRISPRi Gene Perturbation Atlas, Harmonizome

Up-regulated genes (242):
PTGER1, MZB1, KY, POGLUT3, CSPG4, H1-3, GP5, AKR1C2, LANCL3, OSBP2, SPIB, CPSF4, OR1L6, RPAP2, CLEC1A, OGFR, OR14A16, GATA4, PROC, CPXM1, ZC3H11C, DRC3, NRTN, SYCP1, PRR18,
IRX5, GNAT2, MOS, COXFA4L2, ITFG2, NRP2, NDP, CPLANE2, FOXN4, DFFA, TRIM15, WSCD1, SPHK1, EXOC3L1, LPIN2, PTCHD4, PSMA3, LRRC8D, SHOX, MTTP, EFCAB9, MAPK11, GPAT2, TTC9, SNX31,
LEP, CYP2C19, VWA7, CARD6, LYG2, BIN2, SPIDR, KCNT1, IZUMO4, HBM, LIPF, POU5F1B, ERMN, CSNK2A3, NLRP10, OR52E5, FIBIN, DCAF12L1, SLC61A1, TAF1, PTPRA, SRCIN1, SPATA1, SOWAHA, ASB12,
MMP28, CYP2E1, CRIP3, FCER2, ACOT1, MYO1F, SLC7A4, PLAAT2, HNRNPU, IL23A, SLC17A3, SULT1A2, GPD1, PCDHB11, GTF2A2, FGF21, FTSJ1, PIH1D2, ITIH2, SPINK14, HLA-DRB5, PNLDC1, SLC6A2, OLAH, ADAR,
OR14A2, GOLGA8H, TMEM225B, NACA2, OXER1, TTLL2, CALHM3, SLC22A7, SLC22A24, CD8A, TTR, PARN, BTNL9, HTRA3, DDB2, PATE2, CRLF2, NOBOX, SDSL, CEACAM8, GH2, SLC1A2, ASTL, PTPRQ, ZNF10,
MAMLD1, SULT1C3, MS4A6E, PSMC6, RTKN2, RUNX3, PTH1R, RFPL2, CALHM5, DRICH1, UNK, GHRH, CA5A, PRDM16, TMEM86A, RNF17, CASR, PRR16, GOLGA6B, SPEM1, GAD2, HS3ST4, MYBPC1, SLC8A3, C1orf162,
TBCEL, CGNL1, DEFB134, CENPW, CSNK2A2IP, PHC2, TMEM154, WNT3A, CAGE1, HSPA1L, GBA2, TGFB1, CIBAR2, CES4A, PKNOX1, ADAM7, MEIG1, CEP295NL, ERFE, GTSF1, ZCCHC18, RSPH6A, DLL1, P2RX2, RHCG,
LDLRAD2, THPO, STING1, MATCAP2, H2AC7, FRMD7, AIFM3, GPR37L1, SPINK5, BIRC3, ZPBP, APOL1, CD6, OR2AG2, DPY19L2, EIF4E1B, SPDYE21, ZCWPW1, CHRNA10, ALLC, PDC, TKTL1, TEKT5, EBF4, ENPP3,
IL33, OAZ3, NAT2, KCTD21, SHISA7, FOXC2, DENND6B, TANGO6, FNDC7, GOLGA6C, FAM163A, GPR3, NCKAP1L, TAS1R2, LYL1, MEOX1, CELF4, TBC1D3I, ARL3, MRPL44, ADAM29, ALG10B, EDAR, RBM24, PYGO1,
B3GNT9, ZMYND10, NSMCE2, SIGLEC9, CLPSL1, CATSPERZ, PLVAP, PPP3CA, SIRPB1, KCNJ9, MAGEB17, YAF2, DCST2, FJX1, OSGIN1, BCKDK, LRRN4
